Gene list: K562 S3I-201 10UM 24H
Species: Homo sapiens
Database: Enrichr library Sciplex Drug Perturbation Signatures 2025
Set type: genes differentially expressed after treatment with a drug or compound
Resource: https://jaspar.elixir.no/

Up-regulated or higher (499):
FAM193B ANXA2 BTBD2 ATP1A4 STAT5A FOXN2 GRAMD4 GTF2IRD1 ARHGEF12 SFPQ SESN1 RPS6KC1 PPP4R3B SF3B3 ILF3 ARID4B FXYD5 GHITM MRNIP ATXN2 DHRS3 ARID3A TMEM59 DNAH14 HNRNPH1
YWHAZ PPIL4 MPG PACS1 ZNF106 ZNF398 ZFR SIL1 ACVR1 SLC6A4 MARCHF3 P2RX1 AGO1 RABEP1 SLC25A25 YLPM1 BTF3L4 STK38 BMPR2 NRDE2 PHF14 MOB3B HS2ST1 ASAP1 ZNF644
TENT2 CDH12 EXOC4 N4BP2L2 TLK1 DDX5 PKM RPLP0 PTAR1 XPO1 ZNF766 LCLAT1 HIBADH CHORDC1 ABHD12 VPS35L NKTR SELENOF CRADD CNOT1 CLSTN1 CREB1 HECTD1 ATP5MC3 HSDL2
STMN1 SDHC TXLNA RIPK1 USP3 SREK1 ANK3 AOPEP CPED1 EDEM3 ATRX BCAP31 CMC4 ATP6V0A1 DCHS2 BTK NUDT3 PHIP CCM2 NCOA1 CLEC16A ZNF320 PTP4A2 AKAP9 VIM
MYO19 EIF4ENIF1 MAVS KIF2A XPR1 SASH1 ERBIN B4GALT1 ATP5MC2 SIMC1 NUMB PRMT3 NPIPB4 ATP1B3 AIG1 SAMTOR MBNL3 MYL6 GNAI3 SPNS1 ATP5PO CDK5RAP2 CDK12 MTDH RB1CC1
VEPH1 EMSY WDHD1 DGCR8 PIK3CA EXOC6 YES1 NASP WWOX RNF24 RIPOR3 LIN9 USP54 LDLR SORT1 ACSM3 SMARCA5 VPS53 TXNIP ZCCHC7 NLK RAD51B USP9X PPP5C ZC3H13
QKI E2F3 MAPKAPK2 SFMBT2 TAGLN2 ZNF638 CRPPA MTCL2 RPS3 CENPP TMOD1 TXNDC12 PCMT1 SRP54 LOC112694756 ARHGAP6 METTL4 MDH2 ZNF592 KMT2E RREB1 KDM5B NDUFS6 DYNC1LI2 CEP350
PRKAR2A ANAPC16 CLPX MTFMT GRB2 RSF1 KCNQ5 MBNL1 KIAA1958 EIF2B3 UBE3C OSBPL8 GMEB1 ANKRD26 RPLP2 SNRPB ADAR SOS1 ZMYM4 CARD11 SPG7 LTBP1 GLG1 RPL31 POLR2A
ERO1A MRPL42 MACROH2A1 SCD BRIP1 NUP210 CLIC1 SMURF2 TARS1 BCAS3 PLEKHA5 PTPN7 NDUFS1 RBL1 NDUFV3 WNK1 PCYT1A ABCC5 MRTO4 MARCHF7 ARCN1 NFAT5 ZNF440 PRDM2 RAB22A
NDUFAB1 TLN1 YIPF5 HERPUD2 ABCA3 SACK1A SMC6 RLF SLC38A5 ENOSF1 TOP2B SLAIN2 TCOF1 ELF2 GOLGA1 TMED3 NMT2 ASH2L CBFA2T3 P4HB NLN ITGA2B CDK19 UPF2 ZNF518A
OPA3 ADNP2 MEIOB RAD54L2 PPP3CB FBXL13 SNAP29 GAPDH UBC DDX6 HIP1 PHF21A NCLN OLA1 RCOR1 SLC25A1 WASHC5 ACTG1 ZMIZ1 H2AZ2 HDLBP BTRC RPS6 SLC25A13 RHOH
ASPM CLTCL1 PIEZO1 PSMD5 BCKDHB GLMN CDC42BPB LARP4B TCF20 BCAT1 IQCB1 SH3BGRL3 PCM1 FARS2 PRR14L GIGYF2 TENM1 ASXL2 PLEKHA4 IGF2BP3 UBA2 MRPL48 DHX9 SMYD3 ANKRD11
SUCLG2 GPC5 KIF13A DLG5 CDK17 CDCP1 OGA CAND1 CPNE7 LUC7L PSMD4 EZH2 RPL35A NOC2L BCL2L1 SFXN1 ELOA SF3A3 HNRNPUL1 GNB1 EPRS1 MBOAT2 NCAM2 USP32 ZDHHC14
RIOK3 DYRK1A CDK13 NIPSNAP2 SBNO1 RANBP2 SPATS2L DYNC2I2 PHC3 LPGAT1 PKP4 LMAN2 IL12RB2 RORA NOTCH1 YJU2 HSP90AB1 KATNIP TRIM44 MAML2 GLCCI1 RPL37 SGMS1 B3GALNT2 ARHGAP15
SARS2 GON4L QSER1 PDIA6 ATF7IP2 PTBP3 PABPC1 GNAI2 ARL6IP6 KLHL5 STON2 HIVEP1 RNF149 BRI3BP TRRAP MDN1 N4BP2 MKI67 ACADVL GUSB KHDRBS1 FBXW11 BUB1B PA2G4 KDELR1
POTEF ETV5 LARS1 PHF19 HIPK2 NUP155 UBE2M LMO2 TIMP1 SLC44A5 ZNF791 XKR3 SEC22B TALDO1 PNPT1 R3HDM2 RPS12 FGF13 MTHFR CHST11 PRELID2 NPC1 VKORC1L1 GOLPH3 PAPOLG
TP53BP1 ESYT2 SLC2A1 MYH10 TYW1 MAPK14 OSBPL2 RRBP1 PI4KA EML2 RAB3GAP1 NUP88 VDAC2 ANXA7 CIRSR HMGB2 SRRM1 NFATC3 AVL9 IGF2BP1 LRIF1 NRM RPN2 HELZ ZBTB35
TANGO6 RAB31 RNF213 TBC1D5 TAOK3 CDC42BPA MUSK LAMP1 RANGAP1 MSH2 MAPK8 DSCAM RPL7L1 CALR EXD3 MBTPS1 NDC1 RPL18 TICRR AFDN ISOC2 RB1 IQGAP2 LSR RHCE
GPBP1L1 NUCB1 YWHAG XPO7 SREBF2 CNNM2 TRIP11 MIS18BP1 XPO5 PCGF6 CLIP1 MAST2 PUM1 ADGRB3 STAU2 CNST ZMYM2 MYO3B FAM20B PMEPA1 PLCL1 NSUN4 EZR EGFL7 WBP11
PDIA3 OGG1 NUCB2 HSP90B1 HBA2 MRPL4 MCAM SEC16A THADA RBFOX2 DHCR24 FBXO11 RALA ASF1B SORCS1 FNBP4 ZNF654 SLCO2B1 PRKCI USP20 TBCK TPCN1 MAN1A2 GLB1

Down-regulated or lower (499):
STAG2, COMMD10, ADAMTS3, WASF2, ADARB1, GOLGA8B, NR2F6, MSI2, STXBP5, SIRAL2, NUP205, PWWP3A, TGFBR3, PKIB, TTF2, TGOLN2, PRKCB, FHIT, ALG3, CTNNAL1, SNAPC3, HSP90AA1, PAFAH1B1, DNM1L, FASTKD1,
SLC25A42, ST8SIA6, MAN2A1, ZDHHC17, GGPS1, VEGFB, FAM117B, RANBP3, UBE4B, ARID1A, TNPO3, RBMX, NR6A1, PHKB, CALU, PAN3, WIPF2, ZNF292, ERGIC1, SNRNP70, SPPL3, SGPP1, CEP170, CUL3, FLNA,
VCPIP1, EIF4G3, ABCB7, TPR, JMJD1C, CBL, USP37, TBL1X, SLC12A9, CCT4, RNF4, CCDC12, RAB1A, SCLT1, CXXC5, PDS5A, PLD3, DLG1, PSMD14, AGPAT5, CWF19L2, CLIC4, RHBDD2, SLC16A1, CDK8,
PTPRJ, SMAD2, PDSS1, RHD, HELB, TRAPPC10, PLCB1, CALN1, SEPTIN6, RBM33, ZFPM2, NFIA, GCC2, PPP6C, MED13L, MBNL2, ZNF627, ABCA7, SLC39A11, PCF11, TMEM135, RAB7A, RNF130, KIF1B, WDR4,
GNA13, AKR1A1, SPATS2, MFN2, LRRFIP1, SAMSN1, METTL16, RYBP, UGGT2, CHCHD2, PRKRIP1, C1RL, FER, SEC24D, NAA50, REV3L, DIAPH3, RSL1D1, PIBF1, HSPB1, LYRM7, FBXO17, UBE2G1, DIP2B, PANK3,
MED13, ITGA5, CCNY, GGA2, GATAD2A, ABCB10, ADGRV1, ZNF804A, ITFG1, WTAP, TOMM20, ASCC1, NCKAP1, ESCO1, COASY, DNAJC9, MPHOSPH10, MAP4, EIF4B, MAP2K1, RPS2, PKN2, ECPAS, FKBP5, XPNPEP3,
RPL15, OGFOD1, DNA2, CNTNAP2, BCL6, SPAST, ASH1L, BAZ1A, SON, MAPK1, BIRC6, GAB2, KIAA0319L, KRT19, GINM1, RBM20, MACF1, ILRUN, ENKUR, NAA15, SNX25, CEP162, CLIP2, GATD1, SCN9A,
CNOT2, NDUFAF6, DDX46, FAM13A, CR1L, INTS7, LMTK2, LRRC61, TANK, SLC7A5, SLTM, DAAM1, ARHGAP5, ARFGEF1, CTNNA1, SLC25A21, CORO1C, ATAD2B, AGPAT3, DNAJC7, EXOSC1, UBN2, MCPH1, PDE3B, UTRN,
VMP1, RANBP9, WSB1, LIN28B, DDX42, ADIPOR2, FBXW7, ITCH, TMEM131L, RPL27A, PPA1, DSTYK, NMU, ENO1, POLR2B, CBFA2T2, TNKS2, NRF1, KPNA5, SHLD2, NAP1L1, CD44, ABCB8, TRIM56, PPP4R3A,
FNBP1, INCENP, PARD3B, RPS14, UBE2K, XRCC4, RAI1, NARS2, EFTUD2, DSPP, HIPK3, MINDY2, CCDC47, AGO2, ABCC1, LARP4, ZYG11A, PRRC2B, MBD5, CHCHD3, TFR2, RPL23A, STAT5B, DPP8, NAV1,
SDCCAG8, SETD2, CNKSR3, GNPTAB, EIF2S3, SLC7A6, VPS8, TAOK1, UBAP2L, NOL10, PRKDC, IPO7, CSE1L, SSR1, TNPO1, TCAF1, ACO2, MORC3, SPTBN2, MRPS18A, DIAPH1, STRIP2, PXDN, NIBAN1, CCDC57,
AFF4, PRKCA, LRBA, P4HA1, CDC73, ACTN4, SND1, IPO9, TRMU, NCOA3, SLC35E2B, INTS6, VWDE, SSBP3, JMJD6, RCC1, TFF1, UBE2G2, NRDC, ACTR3, LPIN2, RTN3, GYS1, TCF7L2, TMEM41B,
SLC20A2, SLC25A23, ZNF789, DMD, PPP1CB, LRP6, ZNF236, ITFG2, SMARCC1, FAM13B, BACH2, KANSL1, PDZD8, EXPH5, EVL, ANAPC5, RRAS2, UBXN7, COA7, UVRAG, NME7, STX2, MRPL52, MPZL1, CMTM4,
KLHL22, MECP2, HDHD3, RAI14, GART, SLF2, RPL32, TAF15, FLNB, RPL30, SH2B3, MYB, TEAD1, EYA3, CD47, FAM168A, CDC45, AP3B1, CMBL, RTN4, PSMD1, EXO1, RPS16, YEATS2, WDR89,
SMC1A, H2AC6, ZFAND3, SYNJ2, RALY, HIC2, KLHL36, CAPZA2, PARD3, SIK2, PTCD3, RAB3GAP2, GNAQ, RNF170, VDAC3, CPEB1, SEC24B, SORBS1, ASCC3, PPIG, RHAG, UBE2D2, ANK1, AP3M1, UNC13B,
SLC7A1, OSBPL9, ELP3, TRAM1, RNF217, DTNBP1, AHCTF1, CAMKMT, FAM222B, RAB5A, DIP2A, TANGO2, FRRS1, OIP5, GALNT5, PPP1R9B, SLC25A17, REST, PPTC7, LETMD1, ACBD3, SERINC5, OSBP, LONP1, ATP5IF1,
POLG2, HP1BP3, RHOA, ESRRB, TYW1B, CDKAL1, XRCC2, GPR158, PSMC2, JARID2, FAM178B, RABGAP1L, PPP1R12A, CHD1, MRTFA, EIF4G2, SLC7A11, STRN3, CLASP1, MIB1, CDK5RAP1, TOGARAM1, MTERF1, HACD3, TRAPPC9,
TRIM27, HERC1, GLUL, LRP12, ZRANB3, SCFD2, RRP12, RNF111, PARVB, RILPL1, CD2AP, SLC6A6, RUFY2, SFXN5, KLHDC10, CAPRIN1, KMT2C, SEPTIN9, TTC28, AHCYL2, CHKA, PDCD6IP, TRIM24, IFNGR2, SRPK2,
TRAPPC8, SUGP2, IGBP1, VPS35, TELO2, HMBOX1, SMC3, CRLF3, TFRC, ACAP2, DUSP16, EGLN1, TJP1, LATS1, TUT4, NUP133, SYNGAP1, RPL28, EXOC2, SIK3, CUX1, XRCC5, TAC4, STX5, GALNT1,
SMC4, ETFA, SCARB1, CDC27, USP7, RPL12, SLC10A7, SMARCA4, BCR, COG5, CSDE1, RBM47, RPS15, VPS13A, ZNF83, FDPS, UBAP2, IMMP2L, TXK, FBH1, ATP11C, ZSWIM5, BLTP3B, SYTL2
